9hr TNF alpha
Rattus norvegicus, Enrichr library TG GATES 2020

Set type: genes differentially expressed in rat or human cells and tissues after a compound
Resource: https://toxico.nibiohn.go.jp/english/

Genes (153):
Abcd3, Abhd8, Acad10, Acot4, Acsl1, Adcy10, Adss1, Afp, Ak4, Atad3a, Bcl6b, Ccnl2, Cd59b, Cdc25b, Cfd, Chd9, Chka, Crebzf, Cryz, Cxcl16, Cyba, Cyp2j3, Cyp39a1, Cyyr1, Dact2,
Dcaf6, Dennd1b, Deptor, Dhfr, Dnajb1, Dph5, Egln1, Elk4, Elovl5, Epb41, Ephx2, Fam13c, Fcnb, Fig4, Gsta3, Gstt2, Hamp, Hdac11, Herc6, Hip1, Hirip3, Hook3, Hspa1a, Hspa4, Hsph1,
Hycc2, Icoslg, Id2, Igf2bp3, Igfbp2, Il1r1, Il7, Insig2, Iyd, Kdsr, Krt10, Kynu, Lgals3, Lig3, LOC100910558, LOC100912202, LOC102550246, LOC102551251, LOC102557498, Lrch1, Lrpap1, Ly75, Lyz2, Mal2, Manba,
Me1, Med1, MFAP1B, Mga, Mgll, Mims1, Mkrn1, Mmd2, Mphosph10, Mro, Mrpl50, Mtap, Mtss1, Naa15, Ndc1, Nectin2, Neurl1, Nnmt, Noc4l, Nolc1, Orc5, P2ry1, Pals1, Pcp4l1, Pcsk5,
Pctp, Pdcd4, Pde4dip, Pdk2, Pigy, Pltp, Pnpla3, Polr1b, Ptgr3, Ptprd, Reep6, Rtf1, Rtn4ip1, S100a8, S100a9, Sarm1, Sfi1, Sgcb, Siglecf, Slbp, Slc25a15, Slc25a21, Slc25a35, Slc26a1, Slc27a5,
Slco2a1, Slco3a1, Smarca2, Smoc1, Sorl1, Srsf11, St3gal1, Stk24, Sys1, Tbxas1, Tex264, Thoc2, Thrb, Tkfc, Tmem135, Tmt1b, Tp53inp2, Trmt6, Tubb4a, Ube2o, Ufl1, Urad, Vwa8, Wdfy1, Xpnpep2,
Zfp385b, Zfp496, Zfp800
